Gene list: BD-85-VR28_1uM
Species: Homo sapiens
Database: Harmonizome dataset NIBR DRUG-seq U2OS MoA Box Gene Expression Profiles
Description: Dose=1uM, (2S)-2-[[3-(4-methylphenyl)imidazo[1,2-a]pyrazin-8-yl]amino]-3-pyridin-3-ylpropan-1-ol (Novartis, 145945971)
Link: https://pubchem.ncbi.nlm.nih.gov/compound/145945971
Set type: drug perturbation
Association: gene-drug perturbation associations by differential expression of gene following drug perturbation
Measurement: gene expression by RNA-seq

Increased expression (3):
MYL6, VIM, IRGM
